Gene set: U-46619
Species: Homo sapiens
Database: Enrichr library LINCS L1000 Chem Pert Consensus Sigs
Set type: genes differentially expressed after treatment with a drug or compound
Resource: https://maayanlab.cloud/sigcom-lincs/#/Download

Up-regulated or higher (245):
ACOT9, ADGRL2, ALCAM, ALDH1A3, ALOX5, ANOS1, ANXA3, AQP3, ASAP1, ASPN, ATP6V1D, BAG2, BAZ1A, BCAT1, BDNF, BEX3, BIRC5, BMPR1A, BST2, CCL8, CCNA1, CCND1, CD55, CD59, CDK14,
CDK2AP1, CFD, CFH, CHL1, CISD1, CLIC5, CNN3, CNPY3, COL14A1, COL15A1, CORO2A, CREB3L1, CRIM1, CSF2RB, CSRP2, CSRP3, CXCL8, CYB5A, CYP4B1, DCN, DDX21, DDX60, DLC1, DPT, DUSP6,
ECM1, ECM2, EFEMP1, EFNB2, EIF1AX, EIF2S3, EIF5, ELK3, ELOVL5, EMP1, ENAH, EPHA2, ERGIC2, ESRP2, F3, FABP5, FABP7, FBLN1, FBN1, FIS1, FMO2, FOLR1, FOSL1, FPGS, FST,
G3BP1, GAP43, GBP1, GLI2, GNG11, GPRC5A, GPX1, GREM1, GSTP1, GYG2, HBD, HEATR1, HEG1, HERC5, HERC6, HMGA1, HNMT, HOPX, HPGD, HSD17B12, ICAM1, IDO1, IER3, IFI44, IFI44L,
IFI6, IFIT1, IFIT3, IGF1, IGF2BP3, IL1RN, IL6, INA, ISG15, KCNK3, KDSR, KLHL41, KLK10, KPNB1, KRT13, LAMP3, LBH, LGALS3, LHFPL6, LIF, LIMCH1, LMO3, LMO4, LOX, LPL,
LRIG1, LRRN3, LSM5, LUM, LYZ, MAB21L1, MAB21L2, MAD2L1, MAMLD1, MANSC1, MAPK6, MARCKS, MARCKSL1, MDK, MEIS2, MME, MPPED2, MSLN, MT1M, MUC16, MX1, MX2, MYBPC1, MYL1, MYL9,
NAV3, NEK7, NES, NFATC3, NIP7, NMT2, NPY, NR2F1, NT5E, NXN, OAS2, OAS3, OGFRL1, PACSIN3, PAK1IP1, PALMD, PCOLCE2, PCSK5, PDLIM2, PDZD2, PEBP1, PHLDA1, PHLDA2, PIM1, PLEKHA5,
PLPPR4, PODXL, PPL, PPP1R14B, PPP3CA, PRDX4, PRSS12, PTPN13, PTPRZ1, PYROXD1, RAB38, RAB3B, RBM3, RECK, RFTN1, RGL1, RGS13, RGS5, RPS17, RRP15, RSAD2, RTN2, SASH1, SCGB1A1, SDC2,
SELENOW, SEMA3A, SERPINB5, SERPINB9, SFRP1, SH3BGRL, SLC35F2, SMARCA1, SMS, SMURF2, SMYD2, SNTB2, SOX11, SPRY4, SRP9, SSPN, ST6GALNAC5, STAC, SUCLG2, TBC1D4, TENT5A, TFRC, TGFBR3, THY1, TIMP3,
TMEM126B, TMEM14B, TMEM223, TMSB15A, TMX1, TNFAIP6, TNNC1, TPM2, TPPP3, TRIM22, TSPAN4, TYRP1, UGCG, USP18, VCL, VEGFC, WNT5A, XAF1, ZMIZ1, ZNF512B

Down-regulated or lower (246):
ABHD4, ACSM3, ADAM28, ADGRG2, AGR2, AGTPBP1, AKR1B10, AKR1C3, AKR7A3, ALB, ALDH1A1, ALDH1A2, ANKRA2, ANXA4, APOBEC3B, APOBEC3G, APOD, ARFGEF2, ARHGEF3, ARMCX3, BAG3, BCL6, BECN1, BEX1, BEX4,
BLNK, BTG1, C1QB, CA12, CA2, CAB39, CAMK2N1, CD163, CD8A, CDC25B, CDK5RAP3, CDKN1B, CEBPD, CERS6, CFB, CGRRF1, CLCA1, CLDN3, CLMN, CLU, COBLL1, COL2A1, COMMD3, CORO1A, CORO1C,
CPD, CRABP2, CSF1R, CXCL14, CYFIP2, CYTIP, DACH1, DDHD2, DDIT3, DDIT4, DLK1, DNAJB1, DNAJB2, DNAJC12, DUSP3, DUSP8, E2F2, EEIG1, EFNA1, ERCC5, EXOC1, F12, FCGBP, FKBP5, FN1,
FRAT1, FXYD2, G6PD, GAB2, GALNT14, GATM, GBP2, GLA, GLUL, GNA13, GOLPH3L, GOT1, GPRC5C, GUSB, HERPUD1, HLA-DQB1, HMOX1, HS2ST1, HSPA1A, HSPA6, HYOU1, IER5, IL32, IMPA2, INSIG2,
IPO13, IRAK3, ITM2C, JAK2, KCNJ16, KCNMB1, KIF1B, KLF9, KLRK1, KRT19, LGALS1, LIN37, MAP3K2, MBNL2, MCOLN1, MCTP1, MED13L, MERTK, MGP, MLLT11, MLXIP, MMP7, MRPS30, MTMR11, MUC2,
MYB, MYO1D, NAGK, NAXD, NBAS, NCAM1, NDUFA8, NHERF1, NNMT, NPTX2, NR2C1, NRCAM, NUP85, OXR1, P2RX4, PAN2, PCK2, PCP4, PCSK1N, PDCD4, PDE8A, PDK4, PDZK1, PDZK1IP1, PER1,
PFKP, PI4KA, PIK3IP1, PIP4K2C, PJA1, PNMA8A, POLG2, PPP1R3C, PRKAB1, PRKACB, PROM1, PRUNE2, PSAP, PSMB4, PSMF1, PTBP3, PTP4A1, PTPN3, PTPRD, PWP1, PYGB, RAB20, RAD23B, RARRES1, RBP4,
RFX5, RHOB, RMND5A, RNF103, RRBP1, S100A8, S100P, SAP30, SAXO6, SCARB2, SCG5, SCN3A, SCYL2, SEL1L3, SERPINA1, SERPINA3, SESN1, SH3TC1, SHMT2, SIDT2, SLC12A2, SLC16A6, SLC24A3, SLC38A1, SLC39A8,
SLC3A1, SLC46A3, SLC7A7, SMTN, SNX10, SPATA20, SPATA7, SPINK1, SPINK2, STX12, STXBP2, SULF1, TEX10, TFF1, TLE4, TLR4, TMEM176A, TMEM176B, TMT1A, TMX4, TNFRSF17, TOMM70, TPBG, TPD52, TPK1,
TRIM52, TSC2, TSC22D1, TSC22D3, TSPAN15, TSPAN5, TST, TXNIP, UBE3B, UGT2B15, UGT2B17, UGT2B28, USP3, VDAC1, WASHC3, WDR19, WIPI1, XBP1, YBX3, ZNF189, ZSCAN18
